Gene list: CRCGN016_MCF10A.WT.HP_24H:O05
Species: Homo sapiens
Database: Harmonizome dataset Carcinogenome Chemical Perturbation Carcinogenicity Signatures
Description: UnTrt perturbation at 24 h in MCF10A.WT.HP (Carcinogenome)
Set type: small molecule perturbation
Association: gene-small molecule perturbation associations by differential expression of gene following small molecule perturbation
Measurement: gene expression by L1000 assay

Increased expression (31):
SPAG4, PDLIM1, NFKBIE, KDM5D, EIF1AY, ST3GAL5, USP9Y, DDX3Y, CHAC1, CRELD2, ACAA1, SUPV3L1, ZFY, NLGN4Y, WIF1, MYL9, DUSP11, TERT, UTY, ZNF250, NVL, FBXL12, METTL4, LRRC61, CD96,
MEST, GDF7, TMEM39B, BAMBI, PPP1R13B, ZNF239

Decreased expression (32):
- GDF15 (growth differentiation factor 15)
- HMGCS1 (3-hydroxy-3-methylglutaryl-CoA synthase 1)
- PPP2R5E (protein phosphatase 2 regulatory subunit B'epsilon)
- CDC25B (cell division cycle 25B)
- MSMO1 (methylsterol monooxygenase 1)
- BASP1 (brain abundant membrane attached signal protein 1)
- CRK (CRK proto-oncogene, adaptor protein)
- UBA1 (ubiquitin like modifier activating enzyme 1)
- SMC1A (structural maintenance of chromosomes 1A)
- PPP2R3C (protein phosphatase 2 regulatory subunit B''gamma)
- KDM5C (lysine demethylase 5C)
- LOC124905557 (eukaryotic translation initiation factor 1A, X-chromosomal)
- TMEM267 (transmembrane protein 267)
- ADH5 (alcohol dehydrogenase 5 (class III), chi polypeptide)
- NRDC (nardilysin convertase)
- SORBS3 (sorbin and SH3 domain containing 3)
- ITPKC (inositol-trisphosphate 3-kinase C)
- ZRSR2 (zinc finger CCCH-type, RNA binding motif and serine/arginine rich 2)
- DDX3X (DEAD-box helicase 3 X-linked)
- PUDP (pseudouridine 5'-phosphatase)
- CEACAM5 (CEA cell adhesion molecule 5)
- TRIM9 (tripartite motif containing 9)
- UQCR10 (ubiquinol-cytochrome c reductase, complex III subunit X)
- PITPNA (phosphatidylinositol transfer protein alpha)
- CYP51A1 (cytochrome P450 family 51 subfamily A member 1)
- CEACAM6 (CEA cell adhesion molecule 6)
- CAPNS1 (calpain small subunit 1)
- UBE4A (ubiquitination factor E4A)
- CMPK1 (cytidine/uridine monophosphate kinase 1)
- LGALS7B (galectin 7B)
- CCT5 (chaperonin containing TCP1 subunit 5)
- ZFHX4 (zinc finger homeobox 4)
